Organism: Homo sapiens
Source: Harmonizome dataset Carcinogenome Chemical Perturbation Carcinogenicity Signatures
Set type: small molecule perturbation
Association: gene-small molecule perturbation associations by differential expression of gene following small molecule perturbation
Measurement: gene expression by L1000 assay

Increased expression (7):
- GRB10 (growth factor receptor bound protein 10)
- KLHL9 (kelch like family member 9)
- KIF5C (kinesin family member 5C)
- CCL2 (C-C motif chemokine ligand 2)
- CGRRF1 (cell growth regulator with ring finger domain 1)
- TXNL4B (thioredoxin like 4B)
- NMU (neuromedin U)

Decreased expression (14):
- BASP1 (brain abundant membrane attached signal protein 1)
- BAG3 (BAG cochaperone 3)
- NT5DC2 (5'-nucleotidase domain containing 2)
- PRPF4 (pre-mRNA splicing tri-snRNP complex factor PRPF4)
- GDF15 (growth differentiation factor 15)
- YME1L1 (YME1 like 1 ATPase)
- SLC35F2 (solute carrier family 35 member F2)
- ADI1 (acireductone dioxygenase 1)
- SLC7A5 (solute carrier family 7 member 5)
- MSMO1 (methylsterol monooxygenase 1)
- SGK1 (serum/glucocorticoid regulated kinase 1)
- RGS2 (regulator of G protein signaling 2)
- LOC102724428 (salt inducible kinase 1B (putative))
- CANT1 (calcium activated nucleotidase 1)

Gene set: CRCGN016_MCF10A.WT.HP_24H:K19
cresol 99.69 um perturbation at 24 h in MCF10A.WT.HP (Carcinogenome)
